Organism: Homo sapiens
Source: Harmonizome dataset Tahoe Therapeutics Tahoe 100M Perturbation Atlas
Set type: drug perturbation
Association: gene-drug perturbation associations by differential expression of gene following drug perturbation
Measurement: gene expression by RNA-seq

Increased expression (100):
IL1RAPL1, SULF1, FOXO1, CD55, LMO7, NFATC2, AHNAK, RASAL2, MYOF, SMAD3, DOK5, CRIM1, LAMC1, NEK7, MBNL1, AFG2A, ITGA6, HIVEP2, ABL2, DPYD, PSD3, ASPH, CD44, CTBP2, APLP2,
RBM39, KIAA1217, EFNA5, DOCK5, PTK2, FOXP1, MAML2, IFI44L, ANKRD28, FNIP1, FAM107B, AKAP13, TRIO, FNDC3A, CAMK2D, RPS6KA3, YWHAZ, ANKRD33B, PDE4D, SIK3, RICTOR, ASH1L, NIPBL, AOPEP, ATP2B1,
ECE1, MEF2C, PLEC, NRIP1, PRRC2C, KIAA1671, MTSS1, KLF5, CUL3, SPINK5, PRELID2, OSMR, HUWE1, LPP, MACF1, SAMD9L, ANO6, EMP1, FLNA, CANX, LNPEP, JMJD1C, RFX2, MYH9, PODXL,
IQGAP1, ASAP2, UBC, BMAL2, KLF12, CDK17, ST3GAL6, HIVEP1, GNAI3, CTNNA1, TSC22D1, SETD2, IL6ST, ZSWIM6, SOX13, ANKRD17, CALU, EXT1, RNF217, FLNB, XPO1, EXOC6B, ANXA2, LRPPRC, ARB2A

Decreased expression (100):
TIMP3, MT2A, CLU, IGF2, RAI14, RPS6, TPT1, RPL11, RPS8, MT1E, NDRG1, ALCAM, FTH1, RPL27A, MT1X, SLC35F3, B2M, RPL35A, RPS13, MRPS6, RPL37A, RPS25, RPS19, SOD2, RPLP2,
RPL37, RPL36, ISG15, RPS29, CERT1, RPS21, RPS11, ITCH, FTL, GBE1, RBPJ, WSB1, TRA2A, TMBIM1, CSNK1E, MBOAT2, RPLP0, CLEC1B, SERPINE1, EGFR, MINDY2, GUK1, RPL9, SH3BGRL3, TMSB10,
S100A11, RPS20, NR3C1, HMGA1, RPL36A, UTRN, DSPP, GRIA1, RPS24, INSIG2, S100A9, PNISR, MUC5AC, LITAF, RPS23, NECTIN4, BTG1, H1-0, UACA, UQCRB, PTMA, MYL12B, RPLP1, ZRANB2, HLA-B,
RPS12, RAB6A, GGNBP2, UBE2H, TPM4, SKIC3, ERGIC1, PSMA7, TAF15, SSH2, DENND4C, CD99, EIF1, KDM4C, UBE2B, S100A10, DENND1A, GPRC5A, PRSS23, RPL30, PFN1, FUT8, RPL31, DAAM1, RPL35

Set: Pemigatinib_Hs 766T
Pemigatinib perturbation in Hs 766T cell line (Tahoe Therapeutics)
